# Tucatinib_LS 180

Organism: Homo sapiens
Source: Harmonizome dataset Tahoe Therapeutics Tahoe 100M Perturbation Atlas
Set type: drug perturbation
Association: gene-drug perturbation associations by differential expression of gene following drug perturbation
Measurement: gene expression by RNA-seq

Tucatinib perturbation in LS 180 cell line (Tahoe Therapeutics)

Increased expression (100):
HSPA5 HSP90B1 GAPDH LOC112694756 SLC12A2 LDHA HSPA8 EEF2 PIGR TXNIP AFF1 MBNL2 LMO7 H1-0 PGK1 PABPC1 CANX P4HA1 PDIA4 HDLBP EPCAM DSPP SPTBN1 GOLGA4 FHIP1A
FTH1 PTBP3 AHNAK NEBL RPL4 GFPT1 EREG HSP90AB1 KRT8 APP KRT18 KDM3A PLEC EIF1 PDZD8 HNRNPA1 IQGAP1 MED13 UBC TGFBR3 SHROOM3 CLTC CD2AP ZC3H11A CDH17
ERO1A DSCAM WDR45B TMSB4X ANXA1 NEK7 CEMIP2 RPL3 TXNRD1 CLCN3 ITPRID2 MACF1 TPD52 KCNK1 MDM2 ATXN1 YWHAZ EHF PARP4 ARHGAP21 ARL15 EXPH5 GAREM1 TGFBR2 CD164
GCLC ANO6 ITPR2 RPL18 TOP2B USP6NL CSDE1 ERBIN ZFAND3 TNFRSF10B UNC13B FAM13A TMED2 PPP2R2A ARHGEF12 LAMC2 BHLHE40 NDFIP2 NCOR1 DSG2 NCKAP1 ADAM10 ARF1 DNM2 RALGPS2

Decreased expression (100):
NPSR1, PTMA, CD55, VCL, CEMIP, MYO1E, ATP1B1, AREG, NALF1, RPS6, GRIN2B, GPRC5A, RPS12, GMDS, RPL9, MUC6, RPL35A, RAD51B, LAMA4, TPT1, FHIT, RPLP1, ONECUT3, RPL37A, F3,
RPS8, FLNB, HSP90AA1, RNF217, RPL31, DENND1A, SLC35F3, ANTXR2, IMMP2L, TNS4, SLCO1B3, PDLIM5, CYP3A5, GPHN, SLCO1B3-SLCO1B7, PTPRB, RPL13A, IER3, GBE1, GREB1L, ALCAM, PSD3, ACTG1, LSAMP, MAML2,
LOC102724023, RPS17, RPL23, CEACAM5, CATSPERB, RPS3, AGAP1, B4GALNT3, EGFR, PITPNC1, MPRIP, RPS19, MAML3, SLC2A1, RCOR1, TUBB4B, ROCK2, NAP1L1, HMGA1, ATP2A2, INTS6, CLDN4, HMGB1, MUC5B, EFNB2,
DIAPH2, CCSER1, ECT2, RPS2, ABR, LRCH1, RPL26, WSB1, MYH14, TFF1, CMIP, UQCRB, NR4A1, VMP1, CALB1, CUX1, PA2G4, RPS27A, KDM4C, RAP1B, PHLDA1, CFTR, OGDH, MUC5AC, TPM1
